Organism: Mus musculus
Source: Enrichr library SysMyo Muscle Gene Sets
Set type: genes differentially expressed in disease samples or models against controls
Resource: http://sys-myo.rhcloud.com/

Up-regulated or higher (110):
- Gnaq (guanine nucleotide binding protein, alpha q polypeptide)
- Tceal6 (transcription elongation factor A (SII)-like 6)
- Tpd52l1 (tumor protein D52-like 1)
- Map4 (microtubule-associated protein 4)
- Atp5mg (ATP synthase membrane subunit g)
- Nudt4 (nudix hydrolase 4)
- Rpl22 (ribosomal protein L22)
- Lin7c (lin-7 homolog C, crumbs cell polarity complex component)
- Lrif1 (ligand dependent nuclear receptor interacting factor 1)
- Styx-ps (serine/threonine/tyrosine interacting protein, pseudogene)
- Mllt3 (myeloid/lymphoid or mixed-lineage leukemia; translocated to, 3)
- Pde4dip (phosphodiesterase 4D interacting protein (myomegalin))
- Bag3 (BCL2-associated athanogene 3)
- Gucd1 (guanylyl cyclase domain containing 1)
- Tstd3 (thiosulfate sulfurtransferase (rhodanese)-like domain containing 3)
- Rpl34 (ribosomal protein L34)
- Kmt2a (lysine (K)-specific methyltransferase 2A)
- Ankrd2 (ankyrin repeat domain 2)
- Hspb1 (heat shock protein family B (small) member 1)
- Lsm5 (LSM5 homolog, U6 small nuclear RNA and mRNA degradation associated)
- CMASBCAT2
- Cryab (crystallin, alpha B)
- Rtcb (RNA 2',3'-cyclic phosphate and 5'-OH ligase)
- Ifi204 (interferon activated gene 204)
- Amotl1 (angiomotin-like 1)
- Lmna (lamin A)
- Cdc73 (cell division cycle 73, Paf1/RNA polymerase II complex component)
- Grb2 (growth factor receptor bound protein 2)
- Sprr2i (small proline-rich protein 2I)
- Tceal8 (transcription elongation factor A (SII)-like 8)
- Ctsc (cathepsin C)
- Fxr1 (FMR1 autosomal homolog 1)
- Fxyd1 (FXYD domain-containing ion transport regulator 1)
- ABCA14MSL1
- Apobec2 (apolipoprotein B mRNA editing enzyme, catalytic polypeptide 2)
- Styx (serine/threonine/tyrosine interaction protein)
- Gm10146 (predicted gene 10146)
- Sptssa (serine palmitoyltransferase, small subunit A)
- Rsrp1 (arginine/serine rich protein 1)
- Ssbp1 (single-stranded DNA binding protein 1)
- Cnih1 (cornichon family AMPA receptor auxiliary protein 1)
- Dhx9 (DExH-box helicase 9)
- Med1 (mediator complex subunit 1)
- Rps24 (ribosomal protein S24)
- Smarca2 (SWI/SNF related BAF chromatin remodeling complex subunit ATPase 2)
- 2310002L09Rik (RIKEN cDNA 2310002L09 gene)
- Rnf149 (ring finger protein 149)
- Coq8a (coenzyme Q8A)
- Oxct1 (3-oxoacid CoA transferase 1)
- Appl1 (adaptor protein, phosphotyrosine interaction, PH domain and leucine zipper containing 1)
- Ap1s2 (adaptor-related protein complex 1, sigma 2 subunit)
- Hnrnph2 (heterogeneous nuclear ribonucleoprotein H2)
- Ttc28 (tetratricopeptide repeat domain 28)
- Uba6 (ubiquitin-like modifier activating enzyme 6)
- Grb10 (growth factor receptor bound protein 10)
- Tcp11l2 (t-complex 11 (mouse) like 2)
- Card19 (caspase recruitment domain family, member 19)
- TAZ
- Lrrn1 (leucine rich repeat protein 1, neuronal)
- Ktn1 (kinectin 1)
- Polr2m (polymerase (RNA) II (DNA directed) polypeptide M)
- Grb14 (growth factor receptor bound protein 14)
- Med13l (mediator complex subunit 13-like)
- Gm10221 (predicted gene 10221)
- Il11ra1 (interleukin 11 receptor subunit alpha 1)
- Cd163 (CD163 antigen)
- Slc7a6os (solute carrier family 7, member 6 opposite strand)
- Tmem165 (transmembrane protein 165)
- Prpf18 (pre-mRNA processing factor 18)
- Arpp19 (cAMP-regulated phosphoprotein 19)
- Lmod2 (leiomodin 2 (cardiac))
- Slc39a11 (solute carrier family 39 (metal ion transporter), member 11)
- Ptpn2 (protein tyrosine phosphatase, non-receptor type 2)
- Cmya5 (cardiomyopathy associated 5)
- Tmem81 (transmembrane protein 81)
- Pin4 (peptidyl-prolyl cis/trans isomerase, NIMA-interacting, 4 (parvulin))
- Tpm2 (tropomyosin 2, beta)
- Ctsl (cathepsin L)
- Med31 (mediator complex subunit 31)
- Bclaf1 (BCL2-associated transcription factor 1)
- Erh (ERH mRNA splicing and mitosis factor)
- Itgb1bp2 (integrin beta 1 binding protein 2)
- Lynx1 (Ly6/neurotoxin 1)
- Pgm5 (phosphoglucomutase 5)
- Sesn3 (sestrin 3)
- Tceal9 (transcription elongation factor A like 9)
- Smc3 (structural maintenance of chromosomes 3)
- Hnrnpdl (heterogeneous nuclear ribonucleoprotein D-like)
- Dcun1d5 (defective in cullin neddylation 1 domain containing 5)
- Tex261 (testis expressed gene 261)
- Sec61g (SEC61 translocon subunit gamma)
- Tpr (translocated promoter region, nuclear basket protein)
- Cd63 (CD63 antigen)
- Col22a1 (collagen, type XXII, alpha 1)
- Rasa4 (RAS p21 protein activator 4)
- Mgp (matrix Gla protein)
- Fmod (fibromodulin)
- Ufm1 (ubiquitin-fold modifier 1)
- Csrp3 (cysteine and glycine-rich protein 3)
- Nes (nestin)
- Fabp3 (fatty acid binding protein 3, muscle and heart)
- Rbm38 (RNA binding motif protein 38)
- Plin3 (perilipin 3)
- Ppic (peptidylprolyl isomerase C)
- Bex2 (brain expressed X-linked 2)
- Bltp3b (bridge-like lipid transfer protein family member 3B)
- Pxmp2 (peroxisomal membrane protein 2)
- Ifitm1 (interferon induced transmembrane protein 1)
- Lsm7 (LSM7 homolog, U6 small nuclear RNA and mRNA degradation associated)
- Cdpf1 (cysteine rich, DPF motif domain containing 1)

Gene set: MGS147 Murine psoas and quad calpain3 v ctl PMID Unknown
